Organism: Homo sapiens
Source: Harmonizome dataset CM4AI KOLF21J CRISPRi Gene Perturbation Atlas
Set type: gene perturbation
Association: gene-gene perturbation associations by differential expression of gene A following perturbation of gene B
Measurement: gene expression by RNA-seq

Increased expression (224):
CLEC12A, UPB1, TBX15, AZGP1, WT1, PAX6, PAX7, PAX5, SLC15A5, PLCH2, C4A, PKP1, TNNI2, ASB15, OR8A1, OR52A5, TNFRSF6B, ZEB2, DNASE1L2, ZFP57, NDST4, PDYN, RSPO3, CCL3L3, REN,
CPLX4, LOC105378220, PRDM1, PMCH, CNDP1, FGF3, CCDC83, IL23R, SPDEF, SLC39A12, CAPS, PTK6, BRINP2, TTLL8, PRSS36, MEIKIN, DLL4, COPZ2, SPINK13, LRRC66, CRYGS, RBP4, LOC124901872, ALPG, VSIR,
STING1, SPATS1, ROPN1L, ST6GALNAC2, RNF144B, SCEL, GPR35, CFAP141, GARIN1A, CFAP107, LY6S, SPEGNB, WASL-DT, PRRT1B, SPAAR, RHEX, OR52P1, SERTM2, GLYATL1B, KRT80, TSPAN1, IL16, OVOL3, IL5, ANXA13,
OR51B5, OLAH, FPR2, FAM3D, SCARA5, CD93, TLR4, BHLHA9, MYH15, FRK, OR2D3, SAMD11, ABHD15, C9, SAA2, C7orf57, NPFF, PGC, SRMS, F2RL3, ERICH4, MYF6, IL17REL, PCDHGB2, PCDHGB4,
ANKRD20A1, EGR2, TIGIT, C17orf107, NLRP14, FAM135B, LRRC15, ESAM, DMTN, TMIGD2, RGCC, CDK20, SEC14L3, PKDREJ, CPA5, CALHM3, KLHL40, KCNS1, THTPA, CLEC4G, MAMLD1, EHF, CST4, LRTM2, FIBIN,
DRD2, SUPT20HL1, EDN3, DBX2, PLA2G12B, WDFY4, MSMP, TTC9B, POU4F3, SLX1B, SDSL, ANGPTL3, LMX1A, AHSG, NKPD1, IL17B, CHRDL2, GALNT5, MAGEH1, NLRP5, PITX3, LRRC31, PIK3R6, ZBED2, ADGRD1,
C9orf50, BCL2L15, CTRB1, CMPK2, LYPD5, SLITRK1, FUT6, RBBP8NL, CFB, HHIPL2, CHRM4, TCAP, VSTM5, PCDHA1, KRTAP13-4, YIPF7, BPIFC, LCORL, KYAT3, GID4, THOC3, FBXO32, ANKRD36, STK11, TENT2,
DEK, MUC17, DRD4, EGF, CEP112, ZFAND2B, SLC37A2, GATAD1, APH1A, CLPP, ZNF311, CC2D1B, AADACL4, RMND5A, RGS19, UTP23, ISYNA1, HNRNPAB, NYNRIN, SLC7A1, MYCT1, TMEM222, TNN, RLN1, IRGM,
STXBP1, POP1, NUP210L, RSRC1, CNOT7, MED15, BCL2L10, UBE2Z, NHEJ1, SENP7, PNPLA6, RGS17, ARF5, NPC1, CCDC102B, TNRC18, ANKMY1, UCMA, ISM1, PDIA3, CDH20, TNFAIP8, PCGF2, MMRN2

Decreased expression (102):
RASGRF1, RSPH6A, GNA11, ADAMTS9, GPR75, ZNF517, NLRC3, F2RL2, FAM177B, LOC390937, OR2A42, CARD6, PRSS27, IRX3, MAP4K4, ZNF804A, LCN10, APOL6, SHC2, WNT3A, TECRL, PCDHB10, CBX4, BNC1, FMO2,
NPIPB7, PABPC1L2B, KDM4A, QRFP, TAPBPL, CRYBA4, CEL, NHLRC1, SIAH3, SYT5, ZFP92, NTF4, UTS2R, C1orf162, SYT16, DAB2, PNCK, MKX, TMEM250, CDC123, MAK16, CFAP95, TMEM17, UNKL, CUL4A,
DTX2, TPD52L2, ERVH48-1, PYDC1, SCTR, POU2F3, CFAP97, GOLPH3, SLC5A4, RPP25L, SLC35F4, ENPP5, KIAA1586, H2BC7, APOBEC3G, LCP1, GRK2, PLCE1, RPS15A, RNF170, TTLL10, WDFY2, WDR18, CCDC8, PTPN9,
THBS4, CRYZL2P-SEC16B, BMAL2, MKNK2, BMP6, TMEFF2, FSTL5, SNURF, FASTKD2, MYL11, GRPEL1, AGPS, MPHOSPH8, RAB35, IRF2BP1, PDE6D, GHR, TRUB2, KIF18B, FXR1, ABCB7, NTNG1, CCDC12, RFX7, SLC25A14,
DHX8, SHISA5

Gene set: PCBD1
pterin-4 alpha-carbinolamine dehydratase/dimerization cofactor of hepatocyte nuclear factor 1 alpha. This gene encodes a member of the pterin-4-alpha-carbinolamine dehydratase family. The encoded protein has been identified as a moonlighting protein based on its ability to perform mechanistically distinct functions. The encoded protein functions as both a dehydratase involved in tetrahydrobiopterin biosynthesis, and as a cofactor for HNF1A-dependent transcription. A deficiency of this enzyme leads to hyperphenylalaninemia. Alternative splicing results in multiple transcript variants. [provided by RefSeq, Jan 2014] (NCBI Entrez Gene Database, 5092)
